# CDK8 KNOCKDOWN HUMAN GSE38061 SAMPLE 1937

Organism: Homo sapiens
Source: KEA3, kinase perturbations GEO library
Content: genes that change after a single kinase is perturbed (GEO study)

Genes (233):
PAX9 KRTCAP3 ANKRD29 PLS1 DDIT3 FYN MKX ARHGAP19-SLIT1 RFLNB PPM1N RNF141 TTK ZCRB1 CDC45 MTNR1A SP4 TMEM144 SPTSSB GCA LIMA1 LIFR H2BC13 TES TLR6 SSBP2
BMI1 HMMR P2RX7 PTGS2 RFC5 MACC1 AFF4 CDH1 CIB2 CHAC1 LCP1 ANP32E ZNF234 ACSM3 CXADR DPH6 LOC285847 RADX LYPD6B CORO1A COMMD3 FHIP1A FLNC SLC7A8 RAC2
SGK3 CAV1 OR51B2 ANKRD22 SLC38A5 ETNK2 OVOL1 C1orf210 PDGFC MAP2 CDK8 SKAP2 MFGE8 ARG2 PARP2 CYTH4 SLC16A10 FAM161A H4C4 H2AC15 SEC31A UNC13A CSTA MAP7 EGR1
MT1F S100A14 MAGI1 SERPING1 MPZL3 YPEL3 ULBP1 TGFB1 NR5A2 NFIA CEP135 DPP4 DHFR EPAS1 EPHA1 ID2 PRAF2 GK PLA2G10 PXK COL12A1 NAB2 ERBB3 NFATC2 RAET1E
ADAP1 PTPN13 CHN1 GAS6 PALLD ZFP30 ANO5 PATJ NFIB FSD1 NXPH4 MNS1 TMEM107 MYH15 GALNT3 PON3 TBC1D19 CYP4F11 HNF1B DUSP5 GRHL2 KSR2 VDR SLC1A3 DEPDC1
PLTP MBOAT1 TLCD4 SACK1B NRARP G2E3 CPM SELENOP ODAD2 TSPAN18 ZNF204P EPCAM RGS2 LAD1 PRSS8 MARVELD3 AP1M2 RNF128 TRIB3 MLLT3 CLDN7 SKA1 IL18 TRIM38 NPW
RAB25 CYP2C19 CALCRL CDC25C ATP8B1 MAOB HDAC5 ANK3 POLA1 RAB19 ZNF280A CYB5A ALDH1L2 RHOBTB3 ZNF266 ZFP14 ZNF614 MPP7 PBX1 PRIM1 SLC38A3 TANK TAF5 ARID5B ALOXE3
WASHC3 PAM MEF2C FRRS1 FXYD3 SCML1 STK39 SQLE CYP2C18 ATP2C2 LOC100508226 E2F8 SWAP70 RPS6KA5 ZNF701 ZNF566 H2AC13 ELFN2 HSD17B6 ETFDH PCK2 BRCA1 CDA MTHFD1 MYB
LIPG ETV1 ST14 AGL CLDN4 CRYBG1 TFDP2 DSC3 RUNDC3B SPP1 ESRP1 MAL2 SLC16A7 SCNN1A MCM2 ACP7 COMMD8 CAV2 PLA2G4A EFNA3 SKA2 EPB41 ASNS H4C2 ARAF
CDS1 POLE2 BSPRY ADM HSH2D CARNMT1 MYO10 SLC6A20
